Gene list: BRD-K50445566
Species: Homo sapiens
Database: Harmonizome dataset LINCS L1000 CMAP Chemical Perturbation Consensus Signatures
Set type: small molecule perturbation
Association: gene-small molecule associations by differential expression of gene following small molecule perturbation
Measurement: gene expression by L1000 assay

Increased expression (211):
GPR65, PDSS1, MGAT4A, DHRS7B, USPL1, ADAMDEC1, PRPF18, PIGH, TMEM38B, ARMCX4, CD48, GPX3, POLR2F, CCNT1, ABCB7, ATG12, GHITM, AP3S1, RLIG1, ARHGAP15, CD72, CHPT1, RPIA, BCCIP, QTMAN,
CREM, FABP5, CKS2, PLD1, MTRF1, MRPL35, APIP, NDUFB1, PUS7L, GPN3, XPO4, SPRING1, CCDC59, IFI44L, CDX2, ADK, MLX, USP15, GPD1L, ARL1, PSMB3, ACAP1, RADX, ATP5F1C, IL18R1,
CCRL2, NDUFAF4, ZNF37BP, CD74, HSPA14, RER1, AP1S2, COX6B1, MOSPD2, NRAS, HLA-DMB, DEF8, APOC2, OSTF1, LDAF1, PTCD3, TIMM8A, RARRES1, RAB20, TRAPPC2L, CIAO2B, CUL2, YAF2, RABEPK, CRYL1,
RETREG1, MRPL22, CYP2A13, BNIP1, ISG20, PFKFB2, HLA-DRA, FPR3, CIB1, CTSC, HPGDS, TSPAN6, TIMM10, TAAR3P, DRC9, TXLNG, VAMP5, PRIM2, IDH3A, PDK4, LEPROT, RPS14P3, PLGRKT, PSMB9, SLC35D1,
EIF2B1, SDHAF1, GLRX2, SIVA1, EIF2B3, LILRB4, DYRK4, BTNL3, SLA, CRADD, SMPDL3A, CYB5R4, MTHFR, REEP5, ISG15, SLC26A2, ZFAND1, RNASEH2B, SYTL2, SNRPF, ATOX1, CGGBP1, MAB21L2, TCEAL1, SDHAF3,
PIAS2, COX6A1, PTPRCAP, FCER1G, SSR2, DNAJA2, ATP5MJ, ATP2B3, TTC13, SGPP1, C9orf40, ABRAXAS2, IGBP1, NMB, C19orf53, ITGAE, SCNM1, SS18L2, PRPF39, LAIR2, UAP1, STAG3, PPAT, ACAT1, IKZF5,
RAB4B, TCL1A, CFAP20, IFIT5, C1orf54, COX4I1, PTER, CAPN9, ARHGAP12, ANKRD1, NDC1, RPA3, RAB4A, APOC1, TZMP1, COQ3, BCS1L, NDUFB7, MRPL42, UBE2B, CENPN, DGUOK, ACAT2, DDX39A, MORF4L2,
FERRY3, UCHL5, MRPL39, SF3B5, PHLPP2, XRCC4, MPC1, COX5B, TOR1B, HLA-DRB1, KIAA0586, CXCL11, ERCC8, CZIB, GLMN, UCHL3, EMP2, ABL1, IQGAP2, CRIPT, TFB1M, PEX3, STX12, SBNO1, SGCB,
MACIR, CHI3L2, NHP2, SNRPG, UBL3, POP5, PROS1, TAC3, SLC7A6, FAR2, SERPINA3

Decreased expression (203):
KIF3B, LIG1, ZNF611, ATP8B1, ZNF160, TNK2, ZNF768, MSL1, FBXW12, ATG3, SRRM2, ZNF667, LRPAP1, GOLGA2, DOHH, PGRMC2, DAPP1, SLC12A9, ADGRA2, CBX1, HIP1, YLPM1, PRR11, RGP1, ZNF623,
OBSL1, MTMR3, IFT140, GBF1, PODNL1, PTGIR, GANAB, SMARCD2, HAUS2, MAP2K7, EHBP1L1, PRPF19, TMEM63A, PAQR4, UBN1, NMT1, WDR82, TWF2, WNT5A, FKBP2, ADORA1, DIP2A, CHD3, EML2, ANKMY1,
AFDN-DT, GRINA, DSTYK, GPRC5B, GTF2H3, PODXL, TTI1, ANKRD11, EPB41L1, BGN, CD200, ZNF135, METRN, SPTBN2, ZNF721, AZF1, PRKAR1A, GRIN2A, PLEKHA6, NCAPD2, HNRNPH1, MSLN, WIZ, PIK3R2, CREBBP,
NCKIPSD, KCND3, AMOTL2, EXT1, ZDHHC8BP, HDAC9, SOX13, YEATS2, GTPBP3, ZKSCAN1, CHST1, ARPC1B, IL20RA, CELSR2, HTR2A, TSC22D4, EMSY, PPP1R9A, PRSS21, NELFA, XRCC2, ARHGAP1, POLR1B, SH3BP4, CHD8,
SYMPK, CX3CR1, LAMA5, E4F1, HPN, COL1A1, CBLC, BCL9, MFGE8, PLSCR2, RBM10, ZNF500, SMG9, PLXNB2, EHD3, ARIH1, DCAF15, CASKIN2, CDC42BPB, PRKCSH, POU5F1P3, VEZT, TJP3, ZNF282, ZNF3,
AKAP8L, HCFC1, ZNF701, POTEKP, PRMT2IP, CSN2, ENG, HOXB6, NAP1L4, TUG1, UPK3B, SMAD6, CACFD1, TEAD4, CPSF7, AP2A2, VWA1, RGS12, RAB3GAP1, CDV3, RASSF7, DDB2, EXTL3, ALPK1, RAB11FIP5,
RBM5, TROAP, PRR36, MAU2, PTGS2, PLPP2, SMIM14, FANCG, BMS1, TACC3, SREBF2, U2AF1, RORB, PHLDA3, INPPL1, RALBP1, ZNF264, ODF1, EIF4H, SCAMP4, NEUROD2, DDX54, RNF111, INTS1, ZNF665,
PKM, YTHDF2, ZXDC, FHIP2B, TELO2, PKN1, KRT7, HOMER3, SETD1B, CELSR1, SLC4A2, IBTK, ZNF358, RHOT2, SAC3D1, TLE5, TAOK1, UBXN7, PRKD1, DCAF7, CARD10, PLXND1, NASP, PLXNB1, SART1,
GPKOW, TARS2, CLIP2
